Organism: Homo sapiens
Source: Enrichr library L1000 Kinase and GPCR Perturbations
Set type: genes differentially expressed after knockdown, knockout, mutation or overexpression of the named gene
Resource: https://clue.io/

Up-regulated or higher (300):
IL18R1, ZNF208, ZNF280B, SMAD2, TBX21, OPRD1, GP9, RRH, H4C8, CSH1, SNX17, DUSP22, ZXDB, ARHGEF38, ACR, GAB1, CT55, ASB4, ITGB1, PACC1, ZNF221, SSTR1, GABRQ, BPNT1, GPR75,
DMRT1, TNFSF18, PSG1, SOX30, PDYN, HMOX2, KIR2DL1, PTPN14, F2RL2, SLC39A9, FOXD3, ROM1, ANP32CP, PDZD7, SH2D3A, MLNR, PRDM5, OR10H2, SEMA7A, TMC7, GJA3, XCR1, ITGAX, INTS15, KIR2DS1,
ZNF556, UBE2A, USP29, PLEKHM1, SMCP, PSG3, ENOSF1, IFT54, TSKS, NUDT7, MC5R, PPBPP2, TULP2, PSG11, MAP2K5, CCDC87, RAPSN, GSTK1, OR1F1, PLEKHH3, SCN10A, GRM6, OR3A1, DCTN1, GDF11,
LOC100505870, C2CD2L, LRP2BP, CYTH3, OR2S2, RASAL2, PNPLA3, EVI2B, PIWIL2, STRN, DCC, GNRHR, KCNV2, SLC41A3, GBX1, GSK3A, TRMT44, CAPN10, PTPRT, FAM204A, MAP2K7, TARS1, GLP2R, NCR1, AP5Z1,
COPE, HMX1, PSORS1C1, KIR2DL3, ADAM30, GPR31, LILRA1, DAZL, PSG6, SP3P, SUPT7L, EDRF1, ABCB9, CHRNB3, EVI2A, MINK1, TRIM62, MASP1, MIR622, GNAO1, RAVER2, MSR1, TM9SF3, GJC2, FBXW10B,
TNFRSF13B, ITGAM, CYSLTR1, AKAP3, FXYD7, MYCN, KIR2DS3, HNF4G, PDE1C, SOCS7, DKFZP434A062, HHLA1, CUL3, PDE6B, HCN4, C2orf42, CTAGE11P, CEP250, SCN8A, CBL, RPL14, ADRA1A, PKDREJ, EXOC6B, PRDM11,
CLCN4, CSHL1, NPVF, PLPP1, IFNA16, NYX, TRAF1, CCT8L2, MAS1, PSG7, OR7A10, MYO7B, AAMDC, ZHX3, GDAP2, GH2, THRB, HTR1D, CFAP68, GFRA3, ACSBG1, NEU3, CRHR1, WSCD2, RAB6B,
RAP1GDS1, PRO2964, MYRF, GABRG3, NIPAL3, TRIO, HR44, KNL1, IFNA21, DKFZP434C153, HERC3, KLRA1P, GOLGA6A, AIPL1, SLC9A3, GPR12, SHOX, FOXO4, TACR3, RBMY2FP, CDON, DLGAP4, TRPM3, HCRTR2, PITX3,
TRPC2, DIAPH2-AS1, WNT11, TSPAN32, SRCAP, CSH2, SELPLG, ZSWIM8, GPR37, SLC30A4, MC3R, CABP5, PCDHGA1, NRL, CHRND, TRPV5, MAP4K1, DUX1, S1PR5, TIAL1, TMEM115, GCNT4, SRD5A3, PSG9, ZNF780B,
DLG1, SLC35C1, SLC22A13, PCDHA9, TEX11, TRPC4AP, LHB, ZNF154, FBXO42, ATP6V1C1, ATXN8OS, LGALS14, CELF3, GJA9, H3-4, MINDY2, NPAP1, RAB6A, ELK4, KIR3DS1, LPAR4, LINC01587, CHAT, WAPL, CD300A,
OR2F2, CYLC2, BAIAP2, IMPG1, ZNF224, SMG7-AS1, KIR3DL3, NHLH2, UBXN2B, RGS14, PDE6A, CHRNA6, KIAA0408, TLR7, SLC6A20, ENOX1, ELL, TRGV5, RBMXL2, POTEKP, CYLC1, CCNK, RALGAPB, ZNF80, TSBP1,
SLC12A8, EFCC1, RAB9BP1, KIR2DS2, ANTXR1, IFNA7, MOS, PSG2, VWA7, CAMKV, KIR2DL4, PRKACG, ZNF609, IL19, ASCL3, EPB41L4A, OR11A1, APOL5, RNF17, CD160, DST, PMFBP1, TMEM59L, BBS9, MSH4

Down-regulated or lower (300):
ACOT11, ACTG1, ADAM20, ADAMTS20, ADAMTSL2, ADCY10, ADCYAP1, ADGRV1, ADRA2B, AFF3, AGMAT, AKAP5, ALDOA, ALKBH1, AOC4P, AP4S1, ARHGEF12, ASH2L, ASIC2, ASIP, ATP5MC2, AVPR1A, AVPR2, BEST2, BMP8B,
BRCA2, BRD7P3, BTG4, C5AR2, CACNA1F, CACNB2, CARD14, CBX7, CBY1, CCDC186, CCDC198, CCHCR1, CDK2, CEP164, CHRNE, CHST5, CLASP1, CMA1, CMKLR1, CNGB1, COL4A3, COX10, CRACDL, CREG1, CRY2,
CXCR5, CYP2D6, DAB1, DCAF1, DDX28, DHODH, DHX34, DLG2, DMC1, DNMT3L, DSTYK, DUS2, E2F1, EEF1B2, EEF2KMT, EFR3B, EIF3D, ENTPD2, EPM2A, ERC2-IT1, EWSR1, FAM224A, FANCG, FANCI, FGD1,
FGFR1, FLJ11292, FLJ21369, FOXJ2, FOXP3, GDNF, GGA1, GJA4, GNL3LP1, GOLGA8G, GP5, GPALPP1, GPR132, GPR32, GPR50, GRK2, GTF2A1, GTPBP1, GYPE, H4C13, HAUS5, HCFC1, HCRTR1, HIBCH, HMGB1,
HMGN2, HNF1A, HNRNPA2B1, HOXB5, HOXD9, HPS4, HS6ST1, HTR1E, HTR7P1, HYDIN, IFNA6, IFT74, IGHV5-78, IL16, IL36R, IL9R, ILF3, JAK3, JPH2, KANK1, KCNH1, KCNH6, KCNJ14, KIAA0586, KIR3DX1,
KLHL22, KRT32, KRT84, KRTAP4-7, KRTAP9-9, L2HGDH, LAG3, LAMB4, LBX1, LCOR, LDB3, LINC01711, LOC100130741, LOC100287590, LOC730227, LPAL2, LRRC14, LUZP2, MAPK1IP1L, MCF2, MCM3, MDM2, MIIP, MINAR1, MIP,
MLXIP, MMRN2, MRPS2, MTNR1A, MTPAP, MYBL2, MYBPC3, MYEF2, NACA4P, NAG18, NASP, NELFA, NEMP1, NFATC4, NFYC, NGB, NOD1, NOL12, NPY2R, NRG2, NRIP2, NTN3, OGG1, OPRM1, OR12D2,
OR1F2P, OR2B6, OR2W1, OR5I1, OSM, PAEP, PAM16, PARL, PEX19, PGM5, PIDD1, PIGL, PLAA, PLXNA1, PMCH, PMCHL1, PNLIPRP2, POLDIP3, PPARG, PPIL2, PPP4R2, PRKG2, PRODH2, PTBP1, PTGDR,
PTMA, QPCTL, RACK1, RBBP9, RBM34, RBPJL, RGS3, RITA1, RNPS1, RPL18, RPL24, RPL34, RPL8, RPN1, RPS16, RPS2, RPS4Y1, RPS6, RREB1, RRP1B, SAFB, SCIN, SHANK1, SLC18A1, SLC19A1,
SLC25A17, SLC25A30, SLC25A5, SLC28A1, SLC35D1, SLC66A1, SLC66A3, SNTB2, SNW1, SNX27, SNX29, SNX29P2, SOX18, SPACA1, SPHK2, SPOUT1, SPTBN4, SRRM2, ST13, STAMBPL1, STAT5B, SUMO2, SYN3, SYP, SYT12,
TAB1, TACR2, TAS2R3, TAS2R4, TBL1Y, TBX1, TCF20, TCL6, TCP10L3, TDP1, TDRD1, TDRKH, TEX41, TFIP11, THAP11, THPO, TMEM53, TNN, TNP2, TNR, TNXB, TOP2A, TP53AIP1, TPT1, TRIOBP,
TRMT61A, TUBA1B, UBC, UCP1, UNC5C, USP22, USP49, UTY, VAC14, VAV2, WDR4, WNT8B, XKR8, XRCC3, XRCC6, ZAP70, ZC3HAV1, ZNF16, ZNF324B, ZNF442, ZNF549, ZNF749, ZNF821, ZPR1P1, ZSCAN12

Gene set: ADRA2C knockdown 96h PC3
